Gene set: CCT2
Species: Homo sapiens
Database: Harmonizome dataset CM4AI KOLF21J CRISPRi Gene Perturbation Atlas
Description: chaperonin containing TCP1, subunit 2 (beta). The protein encoded by this gene is a molecular chaperone that is a member of the chaperonin containing TCP1 complex (CCT), also known as the TCP1 ring complex (TRiC). This complex consists of two identical stacked rings, each containing eight different proteins. Unfolded polypeptides enter the central cavity of the complex and are folded in an ATP-dependent manner. The complex folds various proteins, including actin and tubulin. Two transcript variants encoding different isoforms have been found for this gene. [provided by RefSeq, Nov 2010] (NCBI Entrez Gene Database, 10576)
Set type: gene perturbation
Association: gene-gene perturbation associations by differential expression of gene A following perturbation of gene B
Measurement: gene expression by RNA-seq

Increased expression (64):
ZNF33B CDH11 NEDD1 TMEM208 BMP6 C1orf198 TRIM11 HES1 TRMT61B PLAGL2 CEP43 MED30 SLC5A6 CASP2 CFAP20 NAGK SPNS1 ZFYVE27 NR3C1 NDRG4 KIAA0040 POMGNT1 TMLHE TAPBP EEF2KMT
MYC OSGEP DUS2 UQCC1 RAB42 E2F1 ITGA2 KDM5C SOWAHC EVA1B TAC4 KHDC1 C2orf42 TRABD2B PLCD1 ADCY6 U2AF1L4 GOLGA8B SBDS AMFR DGKE LPL KIF18B AP4E1 KANSL3
FUT1 SH2D3A TFIP11 DGKZ MADD QTMAN NFIA CKAP4 CFAP36 SNRNP35 EIF2A NUP133 ZMYND8 SNAPIN

Decreased expression (83):
- TAGLN (transgelin)
- MRTO4 (MRT4 homolog, ribosome maturation factor)
- TSPAN6 (tetraspanin 6)
- FAM217B (family with sequence similarity 217 member B)
- SAT1 (spermidine/spermine N1-acetyltransferase 1)
- FBXW2 (F-box and WD repeat domain containing 2)
- GTF2H5 (general transcription factor IIH subunit 5)
- DCAF7 (DDB1 and CUL4 associated factor 7)
- DCAF10 (DDB1 and CUL4 associated factor 10)
- ALG5 (ALG5 dolichyl-phosphate beta-glucosyltransferase)
- EPB41L4B (erythrocyte membrane protein band 4.1 like 4B)
- MAGOHB (mago homolog B, exon junction complex subunit)
- PPP3CB (protein phosphatase 3 catalytic subunit beta)
- FBLIM1 (filamin binding LIM protein 1)
- EBP (EBP cholestenol delta-isomerase)
- PDK3 (pyruvate dehydrogenase kinase 3)
- UBR3 (ubiquitin protein ligase E3 component n-recognin 3)
- METTL26 (methyltransferase like 26)
- PFKL (phosphofructokinase, liver type)
- HTATIP2 (HIV-1 Tat interactive protein 2)
- ADIPOR2 (adiponectin receptor 2)
- PTMA (prothymosin alpha)
- ZDHHC14 (zDHHC palmitoyltransferase 14)
- ERCC3 (ERCC excision repair 3, TFIIH core complex helicase subunit)
- PIGU (phosphatidylinositol glycan anchor biosynthesis class U)
- PGM2L1 (phosphoglucomutase 2 like 1)
- EPC2 (enhancer of polycomb 2)
- USP53 (ubiquitin specific peptidase 53)
- RPL7 (ribosomal protein L7)
- ZFAND1 (zinc finger AN1-type containing 1)
- ZNF91 (zinc finger protein 91)
- LEPROT (leptin receptor overlapping transcript)
- SLC25A36 (solute carrier family 25 member 36)
- BMERB1 (bMERB domain containing 1)
- SATB1 (SATB homeobox 1)
- MTHFD1 (methylenetetrahydrofolate dehydrogenase, cyclohydrolase and formyltetrahydrofolate synthetase 1)
- SLX9 (SLX9 ribosome biogenesis factor)
- NCBP2AS2 (NCBP2 antisense 2 (head to head))
- PIMREG (PICALM interacting mitotic regulator)
- STAM (signal transducing adaptor molecule)
- STC2 (stanniocalcin 2)
- PACC1 (proton activated chloride channel 1)
- PSMC2 (proteasome 26S subunit, ATPase 2)
- CELF2 (CUGBP Elav-like family member 2)
- ADI1 (acireductone dioxygenase 1)
- UTP23 (UTP23 small subunit processome component)
- ANXA11 (annexin A11)
- C8orf76 (chromosome 8 open reading frame 76)
- GTPBP6 (GTP binding protein 6)
- SMURF2 (SMAD specific E3 ubiquitin protein ligase 2)
- AKAP11 (A-kinase anchoring protein 11)
- ARL14EP (ARF like GTPase 14 effector protein)
- NAGLU (N-acetyl-alpha-glucosaminidase)
- DLST (dihydrolipoamide S-succinyltransferase)
- PNO1 (partner of NOB1 homolog)
- MCCC1 (methylcrotonyl-CoA carboxylase subunit 1)
- ZNF625 (zinc finger protein 625)
- SUMO2 (small ubiquitin like modifier 2)
- TAF8 (TATA-box binding protein associated factor 8)
- ZFX (zinc finger protein X-linked)
- MIPEP (mitochondrial intermediate peptidase)
- ALDOC (aldolase, fructose-bisphosphate C)
- ANKRD52 (ankyrin repeat domain 52)
- PPP4R3B (protein phosphatase 4 regulatory subunit 3B)
- PLSCR3 (phospholipid scramblase 3)
- CLIP1 (CAP-Gly domain containing linker protein 1)
- GPAA1 (glycosylphosphatidylinositol anchor attachment 1)
- POLI (DNA polymerase iota)
- CHMP4C (charged multivesicular body protein 4C)
- MCRS1 (microspherule protein 1)
- PGS1 (phosphatidylglycerophosphate synthase 1)
- RAB39A (RAB39A, member RAS oncogene family)
- NDUFAF4 (NADH:ubiquinone oxidoreductase complex assembly factor 4)
- ZNF567 (zinc finger protein 567)
- CYP2R1 (cytochrome P450 family 2 subfamily R member 1)
- BCAR1 (BCAR1 scaffold protein, Cas family member)
- KCNK12 (potassium two pore domain channel subfamily K member 12)
- SASS6 (SAS-6 centriolar assembly protein)
- CDK11B (cyclin dependent kinase 11B)
- RPL9 (ribosomal protein L9)
- BANF1 (barrier to autointegration nuclear assembly factor 1)
- OPTN (optineurin)
- FANCB (FA complementation group B)
